Gene set: CPC007 A549 6H-ncgc00183412-01-10.0
Species: Homo sapiens
Database: Enrichr library LINCS L1000 Chem Pert
Set type: genes differentially expressed after treatment with a drug or compound
Resource: https://clue.io/

Up-regulated or higher (121):
ABCA4 ABCC6 ABCF2 ACAA2 ACKR1 ACTG1 ACVR1 ADCY2 ADH5 AKT1 ANK1 AP3D1 AP3S2 APC APC2 ARG2 ARHGAP19 ARHGAP22 ARHGAP35 ASMT ASS1 ATG5 ATXN10 BABAM2 BCL6
BIRC2 BMAL1 BRAP BTBD7 BTD BTF3P11 C5 CACNA1G CASP10 CBLL1 CCDC144A CCNB2 CD164 CD300A CD3E CD40 CDC25B CDC42EP1 CDK10 CDKN2D CEP76 CEP83 CGREF1 CHRNA3 CHRNA9
CLCNKB COCH COLGALT2 COQ8A CPD CREBBP CUL9 DBP DCAF11 DCK DDB2 DEFB1 DYNC2LI1 ECHDC2 EIF3M EPM2A EPS8L2 ERAL1 FAIM FBXL12 FGF14 FGFR3 FLJ42627 FLNA FLT1
FOXG1 FOXI1 GADD45B GHR GNL2 GRN GTF2H3 GYPA HEMK1 HS3ST3A1 HSPA1A IFT122 IKBKB ITPR1 KIF17 KIR2DS5 MPC2 NKAPD1 NOS3 NOSIP NPHP4 NR4A3 NRF1 PAX4 PDGFRA
PLCE1 PLS1 PPARG PPP1R17 PSMB8 RAP1GAP RFX5 RHOV RNASET2 RNH1 SEC63 SIRT3 STIMATE SYK TANK TCP11L1 TLCD3A TRIM13 TRPM3 UTP25 ZC3H7B

Down-regulated or lower (46):
- AJAP1 (adherens junctions associated protein 1)
- AMZ2 (archaelysin family metallopeptidase 2)
- ARID3B (AT-rich interaction domain 3B)
- B3GALT1 (beta-1,3-galactosyltransferase 1)
- CABIN1 (calcineurin binding protein 1)
- CACNA1I (calcium voltage-gated channel subunit alpha1 I)
- CALML5 (calmodulin like 5)
- CCL5 (C-C motif chemokine ligand 5)
- CCND3 (cyclin D3)
- CD7 (CD7 molecule)
- CETN3 (centrin 3)
- CNIH1 (cornichon family member 1)
- DAXX (death domain associated protein)
- DEGS1 (delta 4-desaturase, sphingolipid 1)
- DPP6 (dipeptidyl peptidase like 6)
- EGFR (epidermal growth factor receptor)
- EHMT1 (euchromatic histone lysine methyltransferase 1)
- EID1 (EP300 interacting inhibitor of differentiation 1)
- ESRRA (estrogen related receptor alpha)
- FAM13A (family with sequence similarity 13 member A)
- FAM149B1 (family with sequence similarity 149 member B1)
- FAM234B (family with sequence similarity 234 member B)
- FERMT2 (FERM domain containing kindlin 2)
- GAS2 (growth arrest specific 2)
- H2AC8 (H2A clustered histone 8)
- HROB (homologous recombination factor with OB-fold)
- KDELR2 (KDEL endoplasmic reticulum protein retention receptor 2)
- LOX (lysyl oxidase)
- LPGAT1 (lysophosphatidylglycerol acyltransferase 1)
- MBNL1 (muscleblind like splicing regulator 1)
- MELK (maternal embryonic leucine zipper kinase)
- MYL9 (myosin light chain 9)
- MYO1F (myosin IF)
- NENF (neudesin neurotrophic factor)
- NR0B1 (nuclear receptor subfamily 0 group B member 1)
- OXCT1 (3-oxoacid CoA-transferase 1)
- PGRMC1 (progesterone receptor membrane component 1)
- PHC1 (polyhomeotic homolog 1)
- PIN1 (peptidylprolyl cis/trans isomerase, NIMA-interacting 1)
- POLD4 (DNA polymerase delta 4, accessory subunit)
- RPN1 (ribophorin I)
- SOX11 (SRY-box transcription factor 11)
- STAT5B (signal transducer and activator of transcription 5B)
- TXNRD1 (thioredoxin reductase 1)
- VIPAS39 (VPS33B interacting protein, apical-basolateral polarity regulator, spe-39 homolog)
- VPS26C (VPS26 endosomal protein sorting factor C)
